Organism: Homo sapiens
Source: Enrichr library LINCS L1000 Chem Pert
Set type: genes differentially expressed after treatment with a drug or compound
Resource: https://clue.io/

Up-regulated or higher (72):
- AAK1 (AP2 associated kinase 1)
- ABCA5 (ATP binding cassette subfamily A member 5)
- ABCD3 (ATP binding cassette subfamily D member 3)
- ADAMTS7 (ADAM metallopeptidase with thrombospondin type 1 motif 7)
- ADH5 (alcohol dehydrogenase 5 (class III), chi polypeptide)
- ADRA2B (adrenoceptor alpha 2B)
- AKR1B1 (aldo-keto reductase family 1 member B)
- AKT3 (AKT serine/threonine kinase 3)
- ALG8 (ALG8 alpha-1,3-glucosyltransferase)
- AMDHD2 (amidohydrolase domain containing 2)
- APMAP (adipocyte plasma membrane associated protein)
- AQP1 (aquaporin 1 (Colton blood group))
- ARID5B (AT-rich interaction domain 5B)
- ARPC2 (actin related protein 2/3 complex subunit 2)
- BLVRB (biliverdin reductase B)
- C11orf71 (chromosome 11 open reading frame 71)
- CA4 (carbonic anhydrase 4)
- CACNA1I (calcium voltage-gated channel subunit alpha1 I)
- CACNG4 (calcium voltage-gated channel auxiliary subunit gamma 4)
- CACNG5 (calcium voltage-gated channel auxiliary subunit gamma 5)
- CALU (calumenin)
- CAPN10 (calpain 10)
- CARMIL1 (capping protein regulator and myosin 1 linker 1)
- CDC14B (cell division cycle 14B)
- CDC40 (cell division cycle 40)
- CEP104 (centrosomal protein 104)
- CHD8 (chromodomain helicase DNA binding protein 8)
- COLQ (collagen like tail subunit of asymmetric acetylcholinesterase)
- CRB1 (crumbs cell polarity complex component 1)
- CYLD (CYLD lysine 63 deubiquitinase)
- DICER1 (dicer 1, ribonuclease III)
- DKK3 (dickkopf Wnt signaling pathway inhibitor 3)
- EPS8L1 (EPS8 signaling adaptor L1)
- FAM149B1 (family with sequence similarity 149 member B1)
- FAXDC2 (fatty acid hydroxylase domain containing 2)
- FBXL12 (F-box and leucine rich repeat protein 12)
- HDAC6 (histone deacetylase 6)
- HEMK1 (HemK methyltransferase 1, mitochondrial release factors N(5)-glutamine)
- HLA-DRA (major histocompatibility complex, class II, DR alpha)
- HNF4G (hepatocyte nuclear factor 4 gamma)
- HNRNPAB (heterogeneous nuclear ribonucleoprotein A/B)
- HOMER2 (homer scaffold protein 2)
- IGF1R (insulin like growth factor 1 receptor)
- IQSEC3 (IQ motif and Sec7 domain ArfGEF 3)
- JPT2 (Jupiter microtubule associated homolog 2)
- KCND3 (potassium voltage-gated channel subfamily D member 3)
- KCNQ2 (potassium voltage-gated channel subfamily Q member 2)
- LAP3 (leucine aminopeptidase 3)
- NPHP1 (nephrocystin 1)
- NPHP4 (nephrocystin 4)
- PAN2 (poly(A) specific ribonuclease subunit PAN2)
- PGGT1B (protein geranylgeranyltransferase type I subunit beta)
- REEP5 (receptor accessory protein 5)
- SLC5A6 (solute carrier family 5 member 6)
- SMNDC1 (survival motor neuron domain containing 1)
- SMYD3 (SET and MYND domain containing 3)
- SPAG7 (sperm associated antigen 7)
- STUM (stum, mechanosensory transduction mediator homolog)
- TATDN2 (TatD DNase domain containing 2)
- TBC1D1 (TBC1 domain family member 1)
- TCERG1 (transcription elongation regulator 1)
- TMEM97 (transmembrane protein 97)
- UBQLN2 (ubiquilin 2)
- UTP14A (UTP14A small subunit processome component)
- VIPAS39 (VPS33B interacting protein, apical-basolateral polarity regulator, spe-39 homolog)
- ZNF148 (zinc finger protein 148)
- ZSCAN5A (zinc finger and SCAN domain containing 5A)
- ZSWIM1 (zinc finger SWIM-type containing 1)
- ZWILCH (zwilch kinetochore protein)
- ZWINT (ZW10 interacting kinetochore protein)
- ZXDB (zinc finger X-linked duplicated B)
- ZXDC (ZXD family zinc finger C)

Down-regulated or lower (20):
ABR AGXT BAD CBLB CIB2 CSNK2A1 DHRS2 DICER1 DNAJB1 DPYD DYNLL1 FUT9 GAR1 GNAT1 HELZ HNRNPL NRG1 PSMD2 PTK2B RFX5

Gene list: CPC004 HEPG2 6H-bithionate sodium-10.0
